Set: SH2B3
Species: Homo sapiens
Database: Harmonizome dataset LINCS L1000 CMAP CRISPR Knockout Consensus Signatures
Description: SH2B adaptor protein 3. This gene encodes a member of the SH2B adaptor family of proteins, which are involved in a range of signaling activities by growth factor and cytokine receptors. The encoded protein is a key negative regulator of cytokine signaling and plays a critical role in hematopoiesis. Mutations in this gene have been associated with susceptibility to celiac disease type 13 and susceptibility to insulin-dependent diabetes mellitus. Alternatively spliced transcript variants encoding different isoforms have been found for this gene. [provided by RefSeq, Apr 2014] (NCBI Entrez Gene Database, 10019)
Link: https://ncbi.nlm.nih.gov/gene/10019
Set type: gene perturbation
Association: gene-gene associations by differential expression of gene A following perturbation of gene B
Measurement: gene expression by L1000 assay

Increased expression (249):
MAGEA3, RPS4Y1, KRT19, ID1, CYP4B1, GNG11, P3H2, TFPI2, UTP14A, CXCL8, ADAMTS1, MAP4K4, IL7R, LCN2, VCAM1, ODC1, ADIRF, CDH6, CLGN, NXN, TRIB3, EIF1AY, GSTM3, ATF3, CNPY3,
BASP1, ASNS, RUNX3, BEX3, ID4, SRGN, DEFB1, BID, ADD3, BICC1, NNMT, KDM5D, BAMBI, TACSTD2, DHRS2, SELENBP1, CD40, RAP1GAP, NTRK2, SKAP2, PDGFRA, IFI16, TM4SF1, CD44, MAGEA12,
FGFR2, CFB, MX1, INPP5A, MBOAT7, BIRC3, FGFR3, CX3CR1, WNT5A, BTG3, PRAME, CLDN1, ASS1, GPX3, PFKM, KCNJ15, CD302, OS9, FAM13A, GPRC5C, MARS1, SLPI, SLC7A11, MAGEA1, SGK1,
DDX3Y, LAMB1, TCEAL9, PLEKHM1, CCL4, KRT13, TNFSF10, ARNT2, ZNF652, ORC1, SERPINA1, C4BPA, NDUFV1, LRRC17, LGALS1, KRT7, ZBED2, RGS16, S100A2, JCHAIN, VTCN1, IRF9, IL1R1, SUSD4, SPPL2B,
PDGFC, PBK, CLU, DPEP3, TNFAIP2, WWC1, RGS1, MMP10, ALDH3B2, PGD, TBX3, AKR1B10, NID1, ABCF1, QDPR, GRB7, SERPINA6, XCL1, GJA1, EPRS1, CACNA2D2, ETNK1, BTG2, DEPP1, FBL,
GAREM1, JADE1, GSTP1, ARHGAP4, HCRT, NOTCH2, S100A9, FAM114A1, IRF8, PHF20, CXADR, NBL1, MRTO4, CASP4, SPON1, TWIST1, STC1, KAZN, PRSS21, SLC1A1, RAB13, G6PD, TPSAB1, CCDC92, CA12,
CES1, ADCY9, STK10, XYLT1, TGFBI, MSLN, YARS1, DDIT3, PIR, CIAPIN1, AKR1C1, MB, PLAAT3, KRT8, MAL, INHBA, ZHX2, SLC12A8, EMP2, CDC45, NMU, MEIS2, PDZK1, WFDC2, CDK11A,
SEMA3F, PELI1, SERPINE2, EPS8L1, SPINK1, CD63, UCHL1, DAXX, NAGK, KRT18, OLFM4, STC2, SLC7A7, TRHDE, GAS6, GBP2, HMGCS1, DNAJC1, LEPR, SHMT2, CCP110, ALOX5, MID1, SIPA1, SLC16A5,
RAI2, YME1L1, MAFB, DACH1, PTGER4, FKBP4, CYP4F3, BLVRB, ATG101, SSX1, SOWAHC, DYRK2, KCNJ2, ID3, NR4A1, UFD1, FOXF2, UGT2B28, PDLIM4, SEC24C, PCDH17, ALOX5AP, IFI44L, FOXF1, TKTL1,
G3BP2, AGT, USP3, PIP4K2C, PSME1, S100A8, ALAS2, CHAC1, SSR2, RABEP2, NDUFS2, SUV39H1, THAP11, CDC42EP3, DDOST, NEU1, BCKDHA, SST, EFCAB11, MDK, HIC2, CXCL10, FOSL2, PCCB

Decreased expression (250):
PCNA, CYTL1, POSTN, LSM5, SLC25A46, MYBPC1, DSP, XIC, LXN, PEG3, RAD23B, SMC1A, DLK1, NRN1, DHFR, S100B, DARS1, PCLAF, MMP12, REV3L, ACTA2, EFHD1, SORBS1, CELF2, CD200,
HACD1, PTP4A1, TIMM9, DMD, THOC7, MSX1, LTF, PLN, AK4, COL15A1, MCM4, KCNN4, NFAT5, EIF3E, ADAM28, MEG3, PIP5K1B, ECM1, SCD5, ZIC1, TYMS, TESC, CLIP1, GSN, EREG,
SGPP1, DENND1B, PEBP1, ATP1A2, CEMIP, HPGD, FBXW7, MPO, NQO2, CAB39, PODXL, RDX, OPHN1, SLC5A6, SRC, DKK3, SPIN1, PRKDC, PSIP1, CCL14, BAG2, TSEN2, CDH3, VDAC1, PHLDA1,
SPTBN1, SELENOP, HBS1L, STOM, MRPL23, NUSAP1, SYNJ2, CCNE2, NCK1, ANP32E, MYB, SLC16A1, CXCL3, FAM120A, PTGER3, DNAJB6, KLF4, SCAMP1, CDK2AP1, FBP1, MAP7, ADORA2B, WFDC1, IPO5, PLP1,
GBE1, MFAP5, SLC6A14, ENPP2, CHST11, FGF9, USP7, HOPX, RCAN1, SLC7A5, NUP133, HSPB7, ALAD, AHI1, TXNIP, CHD1, TSPAN8, CAAP1, MRPL36, FBXW2, COL4A2, SS18L1, DHRS7, HNRNPL, CAPN6,
PJA2, KNTC1, SCD, TSPOAP1, NT5E, ITM2A, TRIAP1, MFGE8, EGR2, CTNNAL1, UNG, PTPN22, FABP7, MREG, SPRR1B, TPD52, PRDX3, ACTN1, AMD1, GLB1L2, MERTK, SH3GLB2, POLE2, PLIN2, GCH1,
TUBB2A, NDUFV2, THBS1, PCNX4, RALGDS, MTDH, DNTT, PLCH1, RFK, ARMCX1, TFCP2L1, HPRT1, RGS17, EIF1AX, EGR3, SPINT2, BCAT1, ICA1, RPIA, MKNK1, CHEK1, SPRY2, CCN5, SOS1, SLCO4A1,
CAPN3, AMIGO2, BPHL, GNA13, SPINK2, KLK6, CHD9, MEF2C, MYH10, WSB2, ZDHHC11, EXOC5, PDLIM3, OLFML2B, MMP3, AMPD3, F5, GINS1, ISOC1, USP32P2, PPP1CB, SUCLG2, UBE2V2, ELF5, C9orf78,
FHOD3, MTUS1, TLK2, KIF14, FPR3, HNRNPA3, GSTT1, DES, SMS, SRSF1, CD52, AVL9, TCTN2, ARFGEF2, PSG5, USP6NL, CALR, SERPINA5, FAM3C, SNRPG, AHCYL2, ENPP1, MUC5B, SCRG1, RIMBP2,
ARHGAP32, PSMA2, RPS27L, S100P, CALML5, ATG3, LRRN3, H2AC25, IFRD2, NPTX1, NDRG2, ATP6V1H, PRNP, SATB2, SLN, RGS10, GUCY2C, RCAN2, RAD21, PCSK1N, RRM1, MAOB, GRB14, TUBB4B, SMARCA2
